Set: AC-79-CQ25_0.01uM
Species: Homo sapiens
Database: Harmonizome dataset NIBR DRUG-seq U2OS MoA Box Gene Expression Profiles
Description: Dose=0.01uM, 1-(1-Acetylpyrazol-3-yl)-6,6-dimethyl-3-methylsulfanyl-5,7-dihydro-2-benzothiophen-4-one targeting GABRA5 (Novartis, 2820113)
Link: https://pubchem.ncbi.nlm.nih.gov/compound/2820113
Set type: drug perturbation
Association: gene-drug perturbation associations by differential expression of gene following drug perturbation
Measurement: gene expression by RNA-seq

Decreased expression (1):
SLC25A32
